Gene list: mometasone-1746
Species: Homo sapiens
Database: Harmonizome dataset CMAP Signatures of Differentially Expressed Genes for Small Molecules
Set type: small molecule perturbation
Association: gene-small molecule associations by differential expression of gene following small molecule perturbation
Measurement: gene expression by microarray

Increased expression (100):
MT2A, CLTCL1, IRS2, MT1HL1, TMED2, GYPB, SDC2, KLF6, GLUL, TMT1A, IRAK3, CD164, BAZ2A, MT1G, UBL3, MMP19, STK16, PAFAH1B3, NEAT1, WSB1, AREG, PER1, CCSER2, ABCF2, SUGP1,
IL1R2, SLC2A3, FKBP5, BACH1, INSIG1, CXCR4, MT1H, ADORA3, SAP30, SLC30A1, CPD, SSBP2, SCD, ZBTB16, LPL, ADCY6, BCAT1, SLC33A1, OLAH, DDIT4, APOC1, RHOH, IDI1, SAMSN1, RHOB,
MAFB, TPST1, METAP2, CCNA1, SIRT5, WIPI1, CR1, POR, RPS2, TMEM39A, PHC2, CD300A, USP34, IL13RA1, HS2ST1, ZFP36L2, LMAN1, KLF9, ACSL1, ISG20, SIGLEC7, TCTN1, TXNIP, PDS5A, NXT2,
BIN1, PKNOX1, CCL20, HMGCS1, MSH3, FLT3, IL1R1, MT1F, TGIF1, MT1E, TSC22D3, IFNGR1, MT1X, DUSP4, DUSP1, GCLM, PMM2, SLCO4A1, NRIP1, TLR2, MAP2K1, ERG28, DNAJB12, SLAMF1, ABCA1

Decreased expression (99):
- DNAAF5 (dynein axonemal assembly factor 5)
- AHCTF1 (AT-hook containing transcription factor 1)
- ITGAL (integrin subunit alpha L)
- CHST12 (carbohydrate sulfotransferase 12)
- RAPGEF6 (Rap guanine nucleotide exchange factor 6)
- VASP (vasodilator stimulated phosphoprotein)
- GPR27 (G protein-coupled receptor 27)
- RGS2 (regulator of G protein signaling 2)
- DBF4B (DBF4B-CDC7 kinase regulatory subunit)
- PRR14L (proline rich 14 like)
- CENPM (centromere protein M)
- RPL23AP32 (ribosomal protein L23a pseudogene 32)
- FCHO1 (FCH and mu domain containing endocytic adaptor 1)
- TSPYL1 (TSPY like 1)
- OR7E156P (olfactory receptor family 7 subfamily E member 156 pseudogene)
- PNOC (prepronociceptin)
- TOE1 (target of EGR1, exonuclease)
- TSPYL2 (TSPY like 2)
- GATAD2A (GATA zinc finger domain containing 2A)
- TCTN2 (tectonic family member 2)
- TMEM158 (transmembrane protein 158)
- TACC3 (transforming acidic coiled-coil containing protein 3)
- DEXI (Dexi homolog)
- TP53BP1 (tumor protein p53 binding protein 1)
- BTK (Bruton tyrosine kinase)
- INHBE (inhibin subunit beta E)
- SFT2D2 (SFT2 domain containing 2)
- HINFP (histone H4 transcription factor)
- AMPD2 (adenosine monophosphate deaminase 2)
- LRP3 (LDL receptor related protein 3)
- TTC27 (tetratricopeptide repeat domain 27)
- DYSF (dysferlin)
- IMPDH1 (inosine monophosphate dehydrogenase 1)
- GMIP (GEM interacting protein)
- ARHGEF10L (Rho guanine nucleotide exchange factor 10 like)
- PLIN3 (perilipin 3)
- GTF2H4 (general transcription factor IIH subunit 4)
- CCNE1 (cyclin E1)
- CEBPE (CCAAT enhancer binding protein epsilon)
- CKB (creatine kinase B)
- SLC67A1-AS (SLC67A1 antisense RNA)
- MCAT (malonyl-CoA-acyl carrier protein transacylase)
- NUDT9 (nudix hydrolase 9)
- CIC (capicua transcriptional repressor)
- LOC642236
- CAPN15 (calpain 15)
- GPR18 (G protein-coupled receptor 18)
- CBL (Cbl proto-oncogene)
- TMEM184B (transmembrane protein 184B)
- EGR2 (early growth response 2)
- CST3 (cystatin C)
- SLC17A9 (solute carrier family 17 member 9)
- PIGL (phosphatidylinositol glycan anchor biosynthesis class L)
- TGM5 (transglutaminase 5)
- TASL (TLR adaptor interacting with endolysosomal SLC15A4)
- PIP4K2C (phosphatidylinositol-5-phosphate 4-kinase type 2 gamma)
- A1CF (APOBEC1 complementation factor)
- ISG15 (ISG15 ubiquitin like modifier)
- FGL1 (fibrinogen like 1)
- MRM3 (mitochondrial rRNA methyltransferase 3)
- CORO7 (coronin 7)
- ATG2A (autophagy related 2A)
- GLOD4 (glyoxalase domain containing 4)
- RPL13P5 (ribosomal protein L13 pseudogene 5)
- LANCL2 (LanC like glutathione S-transferase 2)
- INO80D (INO80 complex subunit D)
- PWP2 (PWP2 small subunit processome component)
- VPS52 (VPS52 subunit of GARP complex)
- PDSS2 (decaprenyl diphosphate synthase subunit 2)
- NFE2 (nuclear factor, erythroid 2)
- LIMD2 (LIM domain containing 2)
- PTGS2 (prostaglandin-endoperoxide synthase 2)
- FOXK2 (forkhead box K2)
- PPM1G (protein phosphatase, Mg2+/Mn2+ dependent 1G)
- APOBR (apolipoprotein B receptor)
- PTPRCAP (protein tyrosine phosphatase receptor type C associated protein)
- GNG3 (G protein subunit gamma 3)
- ZIM2 (zinc finger imprinted 2)
- MINDY3 (MINDY lysine 48 deubiquitinase 3)
- LMAN2L (lectin, mannose binding 2 like)
- AP1G2 (adaptor related protein complex 1 subunit gamma 2)
- TRIM9 (tripartite motif containing 9)
- TLE5 (TLE family member 5, transcriptional modulator)
- WT1-AS (WT1 antisense RNA)
- PLCB3 (phospholipase C beta 3)
- GCNT1 (glucosaminyl (N-acetyl) transferase 1)
- SRRD (SRR1 domain containing)
- EPX (eosinophil peroxidase)
- FUCA1 (alpha-L-fucosidase 1)
- CHMP1A (charged multivesicular body protein 1A)
- EVL (Enah/Vasp-like)
- CX3CR1 (C-X3-C motif chemokine receptor 1)
- PITRM1 (pitrilysin metallopeptidase 1)
- AVPI1 (arginine vasopressin induced 1)
- STAG3 (STAG3 cohesin complex component)
- SETD1B (SET domain containing 1B, histone lysine methyltransferase)
- SLN (sarcolipin)
- MBD5 (methyl-CpG binding domain protein 5)
- CCL2 (C-C motif chemokine ligand 2)
